Gene set: CPC014 MCF7 24H-p0030-10.0
Species: Homo sapiens
Database: Enrichr library LINCS L1000 Chem Pert
Set type: genes differentially expressed after treatment with a drug or compound
Resource: https://clue.io/

Up-regulated or higher (97):
ABCA1, ABCE1, ACSF2, ADAP1, ADCY9, ADCYAP1, ADD3, ADH5, AGPAT3, AGPAT4, AIMP1, AKIRIN2-AS1, AKR7A2, AKT1, ARHGAP19, BIRC2, CAPN1, CAPN10, CCNA2, CDK10, CDKN2D, CEP68, CEP76, CLCN7, CLEC4A,
CLU, COCH, COPS7B, COPS8, CRH, CRYZ, CS, CYP1A2, CYP2A7P1, DKFZP434A062, DSG2, DST, DTNA, ECEL1, ENSA, ESR1, ETV2, FBXO24, G6PC2, GLRX, GPER1, HAVCR1, HBS1L, HSPG2, HSPH1,
HUS1, ICAM1, IFI44L, IGHM, INE1, IQGAP1, ITGB1BP2, KCNK5, KLHL21, KNG1, KRT10, LARP1, LDB2, LOC145678, MELK, MIA2, MPP3, MVB12B, NPAS1, NPHP4, NRSN2, NRTN, NRXN3, PCM1, PEX1,
PKLR, PKP3, PLPBP, POU5F1P4, PPIA, PPIG, PPP2R5B, PTGES, PTPN21, STIMATE, SYNRG, TADA3, TAF6, TBC1D1, TG, TP53BP1, XIST, ZNF821, ZWILCH, ZWINT, ZXDB, ZXDC

Down-regulated or lower (111):
- TMCO1 (transmembrane and coiled-coil domains 1)
- GMFG (glia maturation factor gamma)
- ASB4 (ankyrin repeat and SOCS box containing 4)
- ATP6V1D (ATPase H+ transporting V1 subunit D)
- CDC25A (cell division cycle 25A)
- CHST3 (carbohydrate sulfotransferase 3)
- DENND3 (DENN domain containing 3)
- POP4 (POP4 ribonuclease P/MRP subunit)
- QTMAN (queuosine-tRNA mannosyltransferase)
- GAS2L1 (growth arrest specific 2 like 1)
- MRPL19 (mitochondrial ribosomal protein L19)
- EIF5B (eukaryotic translation initiation factor 5B)
- HPGDS (hematopoietic prostaglandin D synthase)
- PRKACA (protein kinase cAMP-activated catalytic subunit alpha)
- RFC2 (replication factor C subunit 2)
- RXYLT1 (ribitol xylosyltransferase 1)
- CAMKK2 (calcium/calmodulin dependent protein kinase kinase 2)
- DTNB (dystrobrevin beta)
- SMNDC1 (survival motor neuron domain containing 1)
- ZMYM2 (zinc finger MYM-type containing 2)
- GBP1 (guanylate binding protein 1)
- CARMIL1 (capping protein regulator and myosin 1 linker 1)
- CAPN2 (calpain 2)
- CD7 (CD7 molecule)
- CPNE6 (copine 6)
- CTTN (cortactin)
- CLPTM1 (CLPTM1 regulator of GABA type A receptor forward trafficking)
- TJP1 (tight junction protein 1)
- NALF2 (NALCN channel auxiliary factor 2)
- CDC42BPA (CDC42 binding protein kinase alpha)
- ARFIP1 (ARF interacting protein 1)
- C2CD5 (C2 calcium dependent domain containing 5)
- LPGAT1 (lysophosphatidylglycerol acyltransferase 1)
- TXNL4B (thioredoxin like 4B)
- FGF2 (fibroblast growth factor 2)
- RRP8 (ribosomal RNA processing 8)
- FNTB (farnesyltransferase, CAAX box, subunit beta)
- CYB561D2 (cytochrome b561 family member D2)
- EHMT1 (euchromatic histone lysine methyltransferase 1)
- WNT6 (Wnt family member 6)
- GDI2 (GDP dissociation inhibitor 2)
- ATXN7L1 (ataxin 7 like 1)
- CADM3 (cell adhesion molecule 3)
- ANKEF1 (ankyrin repeat and EF-hand domain containing 1)
- BCR (BCR activator of RhoGEF and GTPase)
- GIP (gastric inhibitory polypeptide)
- TCERG1 (transcription elongation regulator 1)
- H3-3B (H3.3 histone B)
- RPS6 (ribosomal protein S6)
- CHMP6 (charged multivesicular body protein 6)
- ABHD2 (abhydrolase domain containing 2, acylglycerol lipase)
- ASMT (acetylserotonin O-methyltransferase)
- LSM14A (LSM14A mRNA processing body assembly factor)
- ARMC9 (armadillo repeat containing 9)
- HGFAC (HGF activator)
- ACAT1 (acetyl-CoA acetyltransferase 1)
- PSMG1 (proteasome assembly chaperone 1)
- ELP1 (elongator acetyltransferase complex subunit 1)
- CACFD1 (calcium channel flower domain containing 1)
- HLA-DMA (major histocompatibility complex, class II, DM alpha)
- ATP2C1 (ATPase secretory pathway Ca2+ transporting 1)
- GABRQ (gamma-aminobutyric acid type A receptor subunit theta)
- SEC63 (SEC63 protein translocation regulator)
- TNIP1 (TNFAIP3 interacting protein 1)
- RFX5 (regulatory factor X5)
- GPC4 (glypican 4)
- FER1L4 (fer-1 like family member 4 (pseudogene))
- BCLAF1 (BCL2 associated transcription factor 1)
- FKBP4 (FKBP prolyl isomerase 4)
- KIF14 (kinesin family member 14)
- STXBP2 (syntaxin binding protein 2)
- FOLH1 (folate hydrolase 1)
- DICER1 (dicer 1, ribonuclease III)
- BTC (betacellulin)
- HLA-DRA (major histocompatibility complex, class II, DR alpha)
- NR0B1 (nuclear receptor subfamily 0 group B member 1)
- ESRRA (estrogen related receptor alpha)
- YJU2 (YJU2 splicing factor homolog)
- EXTL1 (exostosin like glycosyltransferase 1)
- DPP6 (dipeptidyl peptidase like 6)
- BCAP29 (B cell receptor associated protein 29)
- GFER (growth factor, augmenter of liver regeneration)
- DOP1A (DOP1 leucine zipper like protein A)
- TLE1 (TLE family member 1, transcriptional corepressor)
- ARL6IP1 (ARL6 interacting reticulophagy regulator 1)
- BGN (biglycan)
- ESS2 (ess-2 spliceosome associated protein)
- C2 (complement C2)
- ELAVL1 (ELAV like RNA binding protein 1)
- NUBP2 (NUBP iron-sulfur cluster assembly factor 2, cytosolic)
- DCAF8 (DDB1 and CUL4 associated factor 8)
- KXD1 (KxDL motif containing 1)
- DSCC1 (DNA replication and sister chromatid cohesion 1)
- KIAA0753 (KIAA0753)
- GOLGA6A (golgin A6 family member A)
- PTPRK (protein tyrosine phosphatase receptor type K)
- ADI1 (acireductone dioxygenase 1)
- ARF1 (ARF GTPase 1)
- FLJ11292
- GRIA3 (glutamate ionotropic receptor AMPA type subunit 3)
- FTCD (formimidoyltransferase cyclodeaminase)
- HEMK1 (HemK methyltransferase 1, mitochondrial release factors N(5)-glutamine)
- AIF1 (allograft inflammatory factor 1)
- ME2 (malic enzyme 2)
- MNAT1 (MNAT1 component of CDK activating kinase)
- SLF2 (SMC5/6 complex localization factor 2)
- ACTG1 (actin gamma 1)
- ST3GAL5 (ST3 beta-galactoside alpha-2,3-sialyltransferase 5)
- RMDN3 (regulator of microtubule dynamics 3)
- ARHGEF2 (Rho/Rac guanine nucleotide exchange factor 2)
- CBS (cystathionine beta-synthase)
